GABRA1
Homo sapiens, Harmonizome dataset LINCS L1000 CMAP CRISPR Knockout Consensus Signatures

gamma-aminobutyric acid (GABA) A receptor, alpha 1. This gene encodes a gamma-aminobutyric acid (GABA) receptor. GABA is the major inhibitory neurotransmitter in the mammalian brain where it acts at GABA-A receptors, which are ligand-gated chloride channels. Chloride conductance of these channels can be modulated by agents such as benzodiazepines that bind to the GABA-A receptor. GABA-A receptors are pentameric, consisting of proteins from several subunit classes: alpha, beta, gamma, delta and rho. Mutations in this gene cause juvenile myoclonic epilepsy and childhood absence epilepsy type 4. Multiple transcript variants encoding the same protein have been identified for this gene. [provided by RefSeq, Jul 2008] (NCBI Entrez Gene Database, 2554)

Link: https://ncbi.nlm.nih.gov/gene/2554
Set type: gene perturbation
Association: gene-gene associations by differential expression of gene A following perturbation of gene B
Measurement: gene expression by L1000 assay

Increased expression (249):
MAGEA3 ABAT DMD SERPINA1 CXCL12 DDX21 SLC1A1 RNPS1 DNAJA3 TBC1D31 DNAJA1 HEPH ITM2A ZNF281 RHOBTB3 OGT TYMS SRGN ZBTB35 HSPH1 GOLGA8A PTGER4 EIF2S3 MBOAT7 XIC
STOM RIDA NCOA2 SLC27A2 NEAT1 SLC39A14 TFRC TPM2 NPY1R CPS1 MT1X TP53BP1 IGFBP1 TGFBR3 CSRP2 MYH10 SEC14L1 WNK1 CCND2 MELK HNRNPL FABP1 ADD3 CYTL1 GAS1
ATAD2 RAB29 NUTF2 ACTG2 RBM34 STK26 KIF14 PLK1 PUS7 CCNF FERMT2 IL1B COL11A1 LRRFIP1 HNRNPA2B1 TNNT1 TESC AKAP9 ADM SLC20A1 LARP4 CEACAM1 CIAPIN1 PRRC2C PPP1R12A
SMARCA2 RTN2 NNT ZBTB16 CSF2RB HSD17B6 SLC39A6 CDK2 UBE3C OXA1L ORM1 FKBP4 PUF60 XK SNTB2 FKBP11 CASP2 SRRM2 DDX3X PAH GOLIM4 AKR1C3 GAD1 SEH1L LEF1
FANCI G0S2 JMJD6 SORBS1 UBXN7 NTS SLC14A1 SPTBN1 SCUBE2 GCH1 RBBP8 SOD1 GZMB CELF1 HERC2 CDH1 TSPAN8 HNRNPA1 ANPEP NRCAM POLE2 VCP COL4A6 PPIF PDZRN3
DKC1 CCDC47 HNRNPA3 ACOX1 PTGIS IQGAP2 TSPAN7 ACAA2 KANK1 TACC1 PDPK1 TRAF5 CHD7 PRF1 FZD1 SMC1A REV3L C5 THOC2 SLC2A10 ARID4B NCALD PCLAF SATB2 EMC2
TFDP1 PDIA3 TFPI ALDOB SETBP1 SLC38A1 IRS1 EHHADH SETD5 MTHFD1 EFEMP1 USP9X DUSP6 TBL1XR1 PNISR MSH6 GJA1 MDN1 CRHBP SCD ZCCHC2 PLAT MTDH CHST2 RAPGEF2
IARS2 CD38 NAE1 PXDN CCT2 TRIM37 FOXO3 ABCC5 FNDC3B MDC1 HBD UBN1 WEE1 MFAP5 ME2 ARNT2 DHTKD1 NUP153 TOMM20 ACVR1B ANOS1 AHSA1 HNRNPM MICAL2 NCAN
EIF5 PDGFRA WDR59 RNF38 FNBP4 BST2 PPP3CA MYB ACTC1 NPAS2 ITIH2 MCM10 MSH2 MSL1 QPRT PHLPP1 GSTA1 ZNF423 KIF2A UBE2S EFHD1 FUBP1 TARBP1 CCP110 PDXDC1
VOPP1 SLC4A4 KPNA2 MN1 SCN3A RTF1 GSTZ1 ZMYM3 PDE4A SRPK1 DST WBP2 PPBP SLC22A5 PAXBP1 PLG LUC7L2 CFDP1 PBX1 ABCF1 CA2 WDR7 DDR2 BRD7

Decreased expression (250):
RPS4Y1, S100A2, CSTA, CXCR4, DEFB1, TFPI2, WFDC2, CRIP1, MMP7, KRT10, ALDH3B2, MX1, LCN2, PDZK1IP1, DKK1, CRABP2, NUPR1, AHNAK2, STEAP1, NOTCH3, SERPINB2, NRIP3, CST6, GALNT6, NMU,
KYNU, GPNMB, BIK, S100A10, RGCC, SCGB1A1, APLP2, EPHX1, NIBAN1, CD99, CNPY3, CXCL8, VTCN1, LY6D, MLPH, CCL20, CAMK2N1, LSM5, SLPI, BSPRY, CNTN1, CDCA4, BPIFA1, COXFA4L2, PI3,
TTC39A, SFTPA2, PARP2, TMC5, ST14, KDM5D, MLF1, CD52, CYP4B1, LTB, LAMP3, TAGLN2, HMGCS1, AGA, HSPA1A, PLVAP, TAX1BP3, SLC34A2, BHLHE41, SGCB, NDUFB7, IL7R, TMEM45A, EPS8, ASRGL1,
BIRC3, FOSB, TIMM8B, SNRPB, FRZB, NR4A2, KRT5, SFTPB, DSC1, HAL, ID1, DDA1, TGFBR2, MDK, SERPINB7, CALML5, HOXC6, NKX3-1, ETFB, ATP11B, LY86, ARHGAP29, COG2, FABP5, EXPH5,
RETREG1, ALDH3A1, DHRS3, DDIT3, CPA3, EPHX3, TGFBI, ITGAE, RPS6KA2, TPBG, CAPG, KLK10, CCDC92, CLDN3, REEP1, SC5D, MMP2, SCNN1A, GSN, LAMC2, INHBB, BTG1, SERPINB4, CLGN, ARID4A,
CTBP2, CXCL1, GSTP1, EPHA4, MS4A1, KRT6A, S100A11, DUSP1, MALL, OAS1, SSBP2, FGFR1, RNASE1, SLC7A11, ELP5, HEBP2, SPAG16, TSPAN15, HOMER3, HTR3A, RAB6A, GDPD5, LGALS1, P4HB, SPINK5,
GOLT1B, KLK8, TMEM165, TCEAL9, NDUFB1, IFT20, CGA, ABHD6, AGR2, HERC6, FCMR, ALDH1A3, AURKB, ARF3, ELF3, JAG1, ELOVL4, THBS4, SERPINB8, TSPAN1, ZNF395, CES1, VPS72, AKR1C2, NR0B1,
MPZL2, ESM1, PRPF4, SCEL, GPX4, SCGB2A1, NR2F6, ANKRD49, ABCA12, CAPZB, FGFBP1, ATP5ME, H1-0, CADM1, ALDH1A1, CCL15, MMP9, MYO1D, CHRNA3, FLRT3, BANK1, HLA-F, S100A7, DAXX, ZFP36L1,
GARS1, CRIP2, GPR137B, CCN3, ATF3, IL13RA2, S100A9, SCAND1, ANXA9, SERPINB3, SCNM1, CYB5A, RAB32, CD1B, DENND2D, CD1C, ALDH1A2, NSFL1C, SLC12A2, C19orf53, ACTL6A, NDFIP1, DDX39A, CPB1, RGS3,
MX2, ADRA2A, CRYBG1, EPAS1, KRT7, BIRC2, SHTN1, TNFAIP3, CHAC1, CD1D, LMNA, TUBB6, IER2, IRAG2, DYRK3, MCF2L, RAB38, RHOC, LCE2B, IFI44, THBD, TCF7, GET3, CD9, TNFAIP2
